RGS10
Homo sapiens, Harmonizome dataset LINCS L1000 CMAP CRISPR Knockout Consensus Signatures

regulator of G-protein signaling 10. Regulator of G protein signaling (RGS) family members are regulatory molecules that act as GTPase activating proteins (GAPs) for G alpha subunits of heterotrimeric G proteins. RGS proteins are able to deactivate G protein subunits of the Gi alpha, Go alpha and Gq alpha subtypes. They drive G proteins into their inactive GDP-bound forms. Regulator of G protein signaling 10 belongs to this family. All RGS proteins share a conserved 120-amino acid sequence termed the RGS domain. This protein associates specifically with the activated forms of the two related G-protein subunits, G-alphai3 and G-alphaz but fails to interact with the structurally and functionally distinct G-alpha subunits. Regulator of G protein signaling 10 protein is localized in the nucleus. Two transcript variants encoding different isoforms have been found for this gene. [provided by RefSeq, Jul 2008] (NCBI Entrez Gene Database, 6001)

Link: https://ncbi.nlm.nih.gov/gene/6001
Set type: gene perturbation
Association: gene-gene associations by differential expression of gene A following perturbation of gene B
Measurement: gene expression by L1000 assay

Increased expression (250):
CPVL, SERPINF1, SNCA, ESR1, INSIG1, METRN, LAMP5, BCHE, RNF144A, TMT1A, TRIB2, HOXC6, SPARC, CXCL12, NR2F1, ANPEP, NR2F2, DPM3, SLC2A4RG, POLE2, ASRGL1, SELENOP, MS4A6A, SRPX, CASP10,
AKAP7, NUCKS1, DLGAP5, PDLIM3, IDH2, BIRC5, F2R, SPON2, HADHA, MDFIC, NIPSNAP2, ANXA6, AMD1, ELP5, COPS7A, CCNF, CLEC11A, WFDC2, CD300A, FIS1, SORL1, OLFM1, DEGS1, SCD, KIF20A,
RNASE1, RRAGA, RBM3, LMNB1, AKR7A2, ADORA2B, DCK, CDH3, RRS1, ENO2, HMGB3, TRMT5, TMEM38B, PIMREG, PRKAR2B, SLC25A11, FAR2, SFRP1, FADS1, TFPI, SLC27A5, PLEKHF2, PLGRKT, MAD2L1, KDM5D,
RNASE6, SIGIRR, MLF1, PNMA8A, FCGRT, PSRC1, FLOT2, CFI, TYMS, RAD54B, IGFBP2, DHFR, CCNA2, LSM5, RNF130, SUCLG2, GINS1, COL6A2, DUT, PPA2, IRX5, KCNN2, ARID4A, PFN1, SPON1,
POLR2L, LOXL1, GPR183, GUCY1B1, SEC23A, ARL3, ITGAE, LGALS1, CD302, DHTKD1, RGS10, PEG3, GAS1, PRPF4, GRAMD4, PBX1, ACAT2, LY86, ALDH1A2, PECR, DLK1, SPA17, PRKDC, PXMP2, WT1,
NEK4, CRYL1, MCF2L, LGALS13, SPC25, ITGA4, IGF1, GREB1, FCGR2A, KANK2, FBXO5, PLAT, LACTB2, ZNF329, PTGIS, RARRES1, OIP5, SLC37A4, COQ2, SALL2, DHCR24, SHTN1, SAMSN1, PAFAH1B3, TRIP13,
CCR2, DCXR, NDN, IMPA2, SACS, GLOD4, RAPSN, ZCCHC24, NUSAP1, RAD23B, ELOVL6, RAMP1, ARRB2, LMNB2, MACROD1, ZBTB18, B3GNT1, LSM2, NID2, NEK2, RMI1, MERTK, FAAH, RPS4Y1, SERPINB6,
ACAT1, AEBP1, NHERF1, C1QBP, SVIL, DHRS3, CDC20, FAM149A, CDC42EP4, TEX30, MBL2, STMN1, ISYNA1, ITGB3BP, HS3ST1, NUDT6, KRCC1, ZDHHC4, SLC3A1, HOXC10, DAPK1, TSPAN4, SKP2, DPY19L4, FCGBP,
DCPH1, HMGB1, CDC42, SREBF1, PRKCB, KIF15, NREP, NT5DC2, PLN, ELOVL2, AHCY, LIG1, CD99, APPL1, IFT81, EIF1AY, COL18A1, FXYD6, ANP32E, NMU, SEPHS1, CDCA4, NDC80, CDC25B, LBR,
GINS2, SEMA4C, SLA, TMEM14B, CAPZB, NCAPD3, MGP, SIVA1, IGFBP1, PTP4A2, CYP2B6, B9D1, H2AC25, APOC1, NME4, PNKP, RPA3, COL1A2, SSX2IP, ZBED8, DZIP1, GNG10, CDC45, HIP1, NBL1

Decreased expression (249):
HSPA1A, IFI27, CHAC1, DNAJA3, CEACAM6, KRT17, SERPINB5, ATF3, SIK1, TM4SF1, CD40, S100P, ADM, KRT16, CDKN1A, GBP2, NFATC3, KRT14, ID3, GJA1, ASNS, AKR1B10, HMOX1, CXCL10, SLPI,
MVP, RBM34, SLC6A14, NEAT1, CXCL13, H2BC5, SERPINA1, BMP2, SULT1C2, SLC2A1, RFTN1, CHI3L1, CADM1, WARS1, ISG15, CRYAB, KRT6A, GPRC5A, SPINK1, SOCS2, IFIT3, PRSS21, CXCL8, BTG3, TUBA4A,
TAP1, XIC, ISG20, MIR22HG, FABP4, RGCC, IL1RN, LAMC2, FHL2, FOXO1, ABHD4, HBEGF, CD55, CEACAM1, ABCC1, CA2, LAMB3, IKBKE, MAP1LC3B, HSPH1, STAT1, IFI44L, H2AC6, MX1, OFD1,
SPRR1B, NEBL, CYP27B1, IFIH1, JUNB, MICAL2, GCH1, MKNK2, MET, LYPD3, IFI6, HSPB8, PI3, AMIGO2, SOX9, TRIM29, SLC38A1, DEFB4A, S100A2, HSPA6, RELB, LCP1, SLC39A14, STC2, NRCAM,
PPL, PKP1, KLF5, TIPARP, TUFT1, ABLIM1, ATP6V1D, AKR1C2, ID1, MT1X, CLTB, TRIM22, KRT6B, CRCT1, HACD2, CD79B, MAP4K4, PRSS23, GBP1, AIM2, SP110, RND3, PARP12, HK2, RHCG,
H2BC12, IFRD1, CAV2, CLIC3, TNNC1, SPRR1A, KRT7, WDR7, NARS1, ANXA3, TENT5A, NPC1, DNAJC2, GCNT3, S100A8, DOCK9, MMP12, KRT23, CD59, SAMD9, PMAIP1, ARAP2, PDZK1IP1, SLC3A2, OSBPL2,
RAPGEF2, IVL, WIF1, IL32, EGR1, TPP1, AKAP9, JUP, TGFBI, DSG3, BTG1, DKK1, TCIM, TNFRSF10B, CTSE, TMBIM1, GULP1, CDA, TNFRSF12A, S100A7, SARS1, SH3GLB1, DDIT3, MYC, DNAJB2,
DSC2, ELF4, S100A9, RAB11FIP1, BIRC3, PAX5, GADD45A, TMEM140, CD19, ECM1, CRISP3, GLA, FNDC3B, H2BC21, CNTN1, EZR, MAGEA3, NFKBIA, SPRR2B, DEPP1, NUDT9, COCH, EPHA2, SQSTM1, FMOD,
GOLGB1, APOL1, DNAJA1, CIAO3, OASL, FOLR1, RHOF, INHBB, SMAD3, MCM2, CD52, BTG2, CDIPT, PAWR, CREB3L2, ZNF185, DNAJB1, CXCL5, SCGB2A2, IFI35, SEC14L1, TAGLN, PSMF1, AKAP8, IGF2R,
OAS1, PRSS3, CXCL9, FOSB, RABGGTB, P4HA2, MT1M, CDH13, IL6, BASP1, RGS13, ZNF750, TRIB3, RALB, IFIT1, TRIB1, IL15RA, NCF2, PHF11, ATP6V1A, SLC1A1, UBE2L6, LY75, SPOCK1
